Organism: Homo sapiens
Source: Harmonizome dataset Carcinogenome Chemical Perturbation Carcinogenicity Signatures
Set type: small molecule perturbation
Association: gene-small molecule perturbation associations by differential expression of gene following small molecule perturbation
Measurement: gene expression by L1000 assay

Increased expression (139):
LAGE3, KDM5D, EIF1AY, TIMM22, DDX3Y, USP9Y, ZFY, WIF1, APTX, DENND2D, MRM3, SLC10A3, ATP6AP1, F8A2, MKNK1, VAMP7, NLGN4Y, UTY, SSR4, FAM3A, TRAPPC6A, PSMD5, CMC4, VBP1, HBE1,
NANS, BAMBI, BBLN, ATP6V1F, ACBD3, UBL4A, APPBP2, TIPARP, TFB2M, DNASE1L1, COX10, FAM50A, MLST8, TOPORS, LYRM1, PPM1A, TAFAZZIN, MAPKAPK5, IDH3G, HOXB13, TBPL1, CDC37L1, CETN2, MACROD1, DHTKD1,
FMR1, SCAND1, UGP2, PPM1D, EOLA1, GFRA1, RPS4Y1, GABRB1, IGFBP3, UROS, MLLT3, MPC1, ERBIN, ASB13, TMSB4Y, MKLN1, PEX11B, DNAAF2, RWDD2B, ANKRD28, SESN1, BCAS2, ARL2, CASP8AP2, COX6A1,
SOCS2, HPRT1, F8, NDUFA7, DGCR6L, VPS45, GTF2E1, FLNA, TSEN34, GOLPH3L, PDLIM1, GCC1, KANK1, FBXO5, MRPL30, RBMY1J, ARID4B, GDI1, MYL6B, SPINK4, CCDC59, BET1, MECP2, PEX10, NDUFB5,
DAZAP2, GTF2H5, FAF1, DAZ2, RABL3, FOXRED2, COPS7A, NISCH, BGLAP, KRCC1, GAMT, ERI3, NDUFA8, PPP6C, BCAP31, YTHDC1, PHLPP1, HEMK2, IRAK1, RWDD1, PLEKHA5, ICOS, SCAI, ZC3H4, DAD1,
SERF2, THTPA, SH3YL1, WTAP, TENT2, ZNF668, CSF3R, LUM, CRYZ, MVP, KCMF1, MAIP1, TMEM187, SIX1

Decreased expression (140):
NUP85 SMC1A MRPS7 KDM5C PUDP TMEM94 LOC124905557 PRPSAP1 SAP30BP GRWD1 MRPL58 KDM6A NAT9 LLGL2 GGA3 KCTD2 ACOX1 UBA1 SUMO4 JPT1 NT5C CASKIN2 ZRSR2 UCKL1 CDR2L
WBP2 MAP3K6 CBR3 LIPG DDX3X DELE1 PRKAB2 PNPLA4 BRD9 SNX7 WDR11 TRAPPC2 NSMCE4A CENPT NIT1 PRKAR1A H3-3B CCNL2 CLASRP SDK2 TPPP3 CAVIN3 CASP3 GRB2 SEPTIN6
GPS1 ZNF266 TPPP KLF7 TPGS1 NSUN3 SLC16A2 BCL6 SGSH TTC12 SLC38A12 LARP7 ENGASE USP9X ECHDC2 RGS2 HGS LHFPL6 LSM14B PALLD HIVEP3 CDK5RAP3 OFD1 SCARA3 MEFV
PRCP SLC16A3 DIO3 NHERF1 NOD1 PRSS22 STS RASL12 LMTK1 RRM1 DHX38 MRNIP TUBA4A LONP1 CHST2 INTS11 CILP TNNC2 IGF2BP2 ZNF516 MYL3 DLST IMMT POMT2 SLC16A5
ACE2 GSTM5 THG1L PDGFRB TUBA3C ADRM1 SCHIP1 DDX27 CSE1L SPAG1 ABCC10 PIBF1 SDC2 ARAP1 PIK3IP1 CCDC47 B3GNT3 ZC4H2 DAND5 CES1 EIF2S3 ZNF816 HOXC4 DGKD AP5Z1
UBE2O BLVRA TTR TTC31 NOTCH4 BRD7 SYNE3 NR0B2 FHIP2B MED24 B4GALNT1 FUT3 INPPL1 MSL1 ZFP36

Gene set: CRCGN015_MCF10A.TP53.M_24H:G22
4,8-dihydroxy-2-quinolinecarboxylic acid 99.88 um perturbation at 24 h in MCF10A.TP53.M (Carcinogenome)
